Cadmium dichloride 24947 rat GSE31503 sample 3283
Rattus norvegicus, Enrichr library Drug Perturbations from GEO

Study: GSE31503
Set type: genes differentially expressed after treatment with a drug or compound
Resource: http://www.ncbi.nlm.nih.gov/geo/

Up-regulated or higher (332):
Acss2, Cyp3a18, Slc2a2, Foxq1, Anxa8, Mon2, Apoa1, St3gal6, Aldh3a1, Nckipsd, Ptgr1, Tmem106a, Zfp775, Niban2, Prl8a5, Akr1c19, Irak2, Mapk6, Rhoh, Acsm5, Gnat3, Aldh1l1, Zfp511, Gla, Lyst,
Gdap1, Runx1, Ankrd49, Arsl, Pinlyp, Tmem265, Taf11, Naglu, Tjp3, Dnase2b, P2ry2, Agrn, Gucd1, Acyp2, Ppp1r3c, Cutc, Isg20, Cd36, LOC494529, H6pd, Abcc2, Shpk, Mmp15, Prss36, Mlh3,
Utp25, Mical2, Acad10, Fut9, Slc38a9, Pdzk1, Efna1, Srbd1, Thnsl1, Plekhg2, Maff, Apobec1, Bri3bp, Rell2, Syt16, Id1, Gsta5, Abcc4, Matcap1, Sema3b, Fkbpl, Rps13, Lgals3, Tgfbr1, Tfr2,
Aldh1a1, Ugdh, Nr3c2, Aldh3b1, Ctse, Ccl9, Spp2, Frs3, Arl2, Kmo, Dlx1, Sirt4, Tbc1d10c, Ly6i, Grhl1, Hook2, Cryl1, Jmjd6, Slc12a6, Sec22c, Aadac, Txnrd1, Mir29c, Faah, Asap3,
Zfta, Cltrn, Ift122, Cxcl1, Ptpn3, Onecut2, Mgam, Cd59b, Hebp1, Tmed5, A2ml1, Ces1f, Zfp709l1, Selenbp1, Hpd, Sil1, Kctd15, Atf3, Ndrg1, Zdhhc7, Hykk, Klf5, Prmt9, Slc17a1, Me1,
Gde1, Pvr, Idnk, Htatip2, Akr7a3, Spatc1, Zc3h6, Bloc1s6, Dok1, Jag1, Casp4, Tgfbi, Cyp2d2, Mex3b, Gtpbp2, Apon, Trib3, Mt2, Sult1c2, Tinag, Gadd45g, Myo9a, Gstt1, Cry1, Hspa1a,
Csad, Pfkp, Fabp12, Epb41l5, Angptl8, Ces1c, Siah2, Dapk3, Myc, Bhlhe41, Hps6, Mt1a, Acad11, Baiap2, Slc25a27, Ltb, S100b, Ces2c, LOC100361467, Cgref1, Nr3c1, Klra5, Ampd3, Cd14, Orc4,
Fahd2a, Dnaaf10, Rp1, Wfdc21, Reep6, Smarca1, Napb, Mtrf1, Mmaa, Thyn1, Zfand2a, Chrne, Pla2g1b, Lsmem2, Qtman, Irf3, Apoc3, Rrp7a, Enpp1, Emp1, Idua, Bltp3a, Trappc6a, Itpr3, Gda,
Hmg20a, Traf3ip2, Nat8b, Cited1, Gadd45a, Aptx, Zfp26, Nipsnap1, Smlr1, Comt, Ugt2b7, Slx1b, Slc23a4, Tnfrsf14, Sult1c2a, Gch1, Zfat, Cndp1, Abcc6, Mss51, Afg2a, Slc6a14, Rhou, Pde12, Oplah,
Rhobtb1, Shc4, Samd4a, Slc7a11, Usp27x, Lingo4, Tbc1d24, Ahnak, Parp16, Ypel5, Gsta3, Mims1, Ptrh1, Cyp4f17, Ca6, Aqp11, Ccdc107, Rcc1l, Prtfdc1, Macrod1, Apoc2, Idh1, Sectm1b, Aox1, Armcx5,
Vtn, Foxred1, Slc7a6, Ercc6, Hpdl, Zfp27, Mettl22, Obp1f, Oxld1, Cwc27, Cyp1a2, Akr1b15, C8h11orf71, Hmox1, Slc29a1, Tacc2, Trim14, Osgin1, Cyp2b3, Bdh1, Lpar4, L3mbtl2, Slc17a3, Azgp1, Tmem140,
Fuom, G2e3, Asgr1, Ccdc61, Cspp1, Nhej1, Scn11a, Fah, Sult1c2al1, Pcsk6, Ubap1l, Rnf122, Cab39l, Dynlt3, Bambi, Clock, Pou2f1, C3, Entpd5, Riok3, Ccdc163, Abca7, Itgbl1, Nfe2, Slc48a1,
Ddit3, Tbc1d17, F12, Tmem150a, Tle2, Clcf1, Calr3, Rdh7, Agxt2, Zfp90, LOC679612, Glipr1, Giot1, Gpd1, Taf1c, LOC100910758, Hexb, LOC100362543, Cyp4b1, P2rx6, Slc41a2, Thumpd2, Fcsk, Setbp1, Ubald2,
Bbs2, Wnt4, Nfatc1, Ces1e, Slc26a8, Cdyl2, Elapor2

Down-regulated or lower (268):
Hmgn2, Eml2, Atf5, LOC100365566, Cyp39a1, Uqcrb, Islr, Fam216b, Calb2, Plk4, Syn1, St6galnac3, Aqp7, Dbi, Gpr37l1, Vbp1, Hmgb2, Fam89a, Hnrnpul1, Eif2s3y, Rpa3, Ca9, Cntln, Txlna, Phyh,
Mcm8, Sh3tc1, Hirip3, Mcm6, Qki, Cdt1, Nufip2, Chac1, Dsn1, Fam180a, Pwwp2a, Hnrnpu, Chtf18, Igfbp4, Cenpk, Neu2, Hddc3, Fam167a, Gja4, Prss32, LOC100361136, Ube2c, Pglyrp1, Ndufa12, Depdc1,
Lrp5, E2f8, Maged1, Gnai2, Arhgdig, Sp2, Ube2t, Swi5, Sh3bgrl, Tcam1, Depdc1b, RGD1562704, Psat1, Hjurp, Atn1, Cyp7a1, Gng7, Pbk, Axl, Ccna2, Tent5b, Slc22a28, Plk1, Calr, Trim62,
Selenof, Slc44a4, Tmem179, Dctpp1, Ago2, Zhx2, Tgfb3, Nacc1, Orc6, Birc5, Syt11, Top2a, Adipor2, Iqgap3, Mms22l, Ska1, Neu3, Kif23, Cga, Gnaq, Cdkn1b, Cdkn3, Usp1, Taf10, Aqp6,
Arf5, Nudt16, Rad51ap1, Fancd2, Mal2, Prim2, Spc25, Actb, Ino80b, Spsb4, Th, Dut, Ndc80, Onecut1, Pttg1, Tcf19, Sgo2, Reck, Sprr1a, Mki67, Haus4, Ccl4, Ly86, Mapk12, Polr2l,
Rps6ka5, RT1-CE12, Usp29, Actn3, Kif20b, Cenpq, Bub1, Hnrnph2, Kif4a, Vps51, Aspm, Spink4, Lgals2, LOC363715, Kprp, Bak1, Rad51, Tas2r121, Tie1, Pdgfa, Arhgap11a, Maz, Zfp367, Prc1, Mansc1,
Epn3, Pa2g4, Pla2r1, Uhrf1, Msra, Asf1b, Knstrn, Samd8, Klk1, Slc27a2, Hmgn5b, E2f1, Kif2c, RGD1306474, Dhx9, Aurkb, Timeless, Fabp2, Ccn3, Rrm2, Niban1, Rapgef4, Mk1, Xkr5, Mcm5,
LOC103694174, Olfml3, Nusap1, Cdh2, Cks2, Cxcr2, Gpt2, Kif18a, Pcna, Pclaf, Cenpu, Cdo1, Igsf21, Mmp19, Lsm5, Slc6a7, Axin2, Lap3, Ighe, Amfr, Or1f45, Nfic, Ect2, Smc2, Prpf19,
Mt3, Racgap1, Umod, Mia3, Cdca3, Dek, Cdca2, Slc4a2, Glycam1, Or7a37, Ackr4, Mep1a, Kif18b, Sapcd2, Rbm25, Larp4-ps1, Mxd3, Pbx3, Smc4, Slf2, Fam151a, Rfc5, Pole2, Ska3, Irf2bp1,
Fam111a, Rapgef1, Scaf1, Slc7a12, Slc30a3, Syndig1, Ptma, Mpc1, Ssbp3, Tgfbr2, Ascl3, Mis18a, Rad23b, Pcyox1, H2az1, Prim1, Pkm, Ren, Dgat2, Pfn1, Sack1d, Mcm4, Kif5b, Ercc6l, Npffr2,
Rpl22l1, C9, Fen1, Col3a1, Trip13, Gins1, Mdc1, Hspa4, Rbl1, Chrna2, Notch3, Hdgfl1, Ddias, Hs3st3a1, LOC102554630, Tk1, Rrm1, Adrm1
